Organism: Homo sapiens
Source: Harmonizome dataset Tahoe Therapeutics Tahoe 100M Perturbation Atlas
Set type: drug perturbation
Association: gene-drug perturbation associations by differential expression of gene following drug perturbation
Measurement: gene expression by RNA-seq

Increased expression (100):
- COL6A3 (collagen type VI alpha 3 chain)
- PLOD2 (procollagen-lysine,2-oxoglutarate 5-dioxygenase 2)
- HSPA5 (heat shock protein family A (Hsp70) member 5)
- PLEC (plectin)
- MYH9 (myosin heavy chain 9)
- HNRNPA2B1 (heterogeneous nuclear ribonucleoprotein A2/B1)
- HILPDA (hypoxia inducible lipid droplet associated)
- AKAP12 (A-kinase anchoring protein 12)
- KYNU (kynureninase)
- ASPH (aspartate beta-hydroxylase)
- COL5A1 (collagen type V alpha 1 chain)
- ZC3HAV1 (zinc finger CCCH-type containing, antiviral 1)
- FTL (ferritin light chain)
- AHNAK (AHNAK nucleoprotein)
- PPP1R15A (protein phosphatase 1 regulatory subunit 15A)
- ERO1A (endoplasmic reticulum oxidoreductase 1 alpha)
- PDLIM5 (PDZ and LIM domain 5)
- GRB10 (growth factor receptor bound protein 10)
- PRSS23 (serine protease 23)
- HSPA8 (heat shock protein family A (Hsp70) member 8)
- IFIT2 (interferon induced protein with tetratricopeptide repeats 2)
- NFE2L1 (NFE2 like bZIP transcription factor 1)
- FSTL1 (follistatin like 1)
- ADM (adrenomedullin)
- APP (amyloid beta precursor protein)
- RPS2 (ribosomal protein S2)
- PDIA4 (protein disulfide isomerase family A member 4)
- NR3C1 (nuclear receptor subfamily 3 group C member 1)
- DGKI (diacylglycerol kinase iota)
- TRA2A (transformer 2 alpha homolog)
- LAMC1 (laminin subunit gamma 1)
- SDC4 (syndecan 4)
- MAD1L1 (mitotic arrest deficient 1 like 1)
- DCBLD2 (discoidin, CUB and LCCL domain containing 2)
- ZSWIM6 (zinc finger SWIM-type containing 6)
- KDM3A (lysine demethylase 3A)
- H1-4 (H1.4 linker histone, cluster member)
- ACTN1 (actinin alpha 1)
- EHBP1L1 (EH domain binding protein 1 like 1)
- NUMA1 (nuclear mitotic apparatus protein 1)
- HYCC1 (hyccin PI4KA lipid kinase complex subunit 1)
- ARIH1 (ariadne RBR E3 ubiquitin protein ligase 1)
- SQSTM1 (sequestosome 1)
- HIVEP2 (HIVEP zinc finger 2)
- HSP90AB1 (heat shock protein 90 alpha family class B member 1)
- NAP1L1 (nucleosome assembly protein 1 like 1)
- RPL3 (ribosomal protein L3)
- HELZ (helicase with zinc finger)
- PITPNC1 (phosphatidylinositol transfer protein cytoplasmic 1)
- ERRFI1 (ERBB receptor feedback inhibitor 1)
- TFG (trafficking from ER to golgi regulator)
- RPLP0 (ribosomal protein lateral stalk subunit P0)
- HUWE1 (HECT, UBA and WWE domain containing E3 ubiquitin protein ligase 1)
- PPFIA4 (PPFI scaffold protein A4)
- HYOU1 (hypoxia up-regulated 1)
- CALM2 (calmodulin 2)
- BNIP3L (BCL2 interacting protein 3 like)
- ABL2 (ABL proto-oncogene 2, non-receptor tyrosine kinase)
- MCTP2 (multiple C2 and transmembrane domain containing 2)
- MARCHF6 (membrane associated ring-CH-type finger 6)
- RPS3 (ribosomal protein S3)
- WDR1 (WD repeat domain 1)
- CORO1C (coronin 1C)
- MACF1 (microtubule actin crosslinking factor 1)
- KDM6A (lysine demethylase 6A)
- RIGI (RNA sensor RIG-I)
- GRAMD1B (GRAM domain containing 1B)
- ARHGAP22 (Rho GTPase activating protein 22)
- MT1X (metallothionein 1X)
- EXT1 (exostosin glycosyltransferase 1)
- IQGAP3 (IQ motif containing GTPase activating protein 3)
- TFRC (transferrin receptor)
- CUL4B (cullin 4B)
- FGF13 (fibroblast growth factor 13)
- SUN1 (Sad1 and UNC84 domain containing 1)
- MAP4K4 (mitogen-activated protein kinase kinase kinase kinase 4)
- INTS6 (integrator complex subunit 6)
- SPTAN1 (spectrin alpha, non-erythrocytic 1)
- FXR1 (FMR1 autosomal homolog 1)
- HDAC4 (histone deacetylase 4)
- SETBP1 (SET binding protein 1)
- H1-5 (H1.5 linker histone, cluster member)
- SKI (SKI proto-oncogene)
- NCOR2 (nuclear receptor corepressor 2)
- AEBP2 (AE binding protein 2)
- WWTR1 (WW domain containing transcription regulator 1)
- SLC2A3 (solute carrier family 2 member 3)
- HNRNPA1 (heterogeneous nuclear ribonucleoprotein A1)
- POFUT4 (protein O-fucosyltransferase 4)
- EIF1 (eukaryotic translation initiation factor 1)
- HNRNPH1 (heterogeneous nuclear ribonucleoprotein H1)
- RIMS2 (regulating synaptic membrane exocytosis 2)
- NPTN (neuroplastin)
- GNPDA1 (glucosamine-6-phosphate deaminase 1)
- PDK3 (pyruvate dehydrogenase kinase 3)
- LRRTM4 (leucine rich repeat transmembrane neuronal 4)
- WSB1 (WD repeat and SOCS box containing 1)
- VCL (vinculin)
- FLRT2 (fibronectin leucine rich transmembrane protein 2)
- SRRM2 (serine/arginine repetitive matrix 2)

Decreased expression (100):
CXCL8, NDRG1, VIM, SBF2, FNDC3B, TMSB10, GAPDH, TPM4, RTN4, TNS3, KCNMA1, MAP1B, EGFR, LPP, PDE4D, CD44, ZBTB20, POTEF, PHLDA1, DGKD, GOLGB1, GLIS3, AP3B1, AKAP9, CALD1,
ZCCHC7, RPS6, TTC3, TNNC1, CADM1, BIRC6, TGFBI, RNF216, MBD5, ENO1, HLA-B, PDIA3, ANKRD12, MT2A, SEC31A, GARS1, NF1, COG5, SEMA5A, ANTXR2, CD99, ATXN1, ZMYND8, CKAP4, HIBADH,
KDELR2, PTPN12, PHF21A, ROBO2, USP47, ATF4, ANKIB1, RPL35A, NAMPT, SMAD3, IGF2BP3, HMGA1, QSER1, HSP90AA1, ANXA2, AVL9, SEC24D, CBX3, TFPI, SCAF11, CDK6, MAML2, ACBD3, LMAN1, ANKRD17,
FN1, NAV3, KMT2E, YEATS2, UBXN4, CYP1B1, LRRFIP1, ZNF652, ATRX, AK1, MON2, GCC2, FTH1, COL5A2, GPC6, IGF2, RPS8, RBMS1, OSMR, INHBA, LRRC49, IQCJ-SCHIP1, UBE2R2, FAF2, SPARC

Set: Clonidine (hydrochloride)_H4
Clonidine (hydrochloride) perturbation in H4 cell line (Tahoe Therapeutics)
